Sildenafil_NCI-H460
Homo sapiens, Harmonizome dataset Tahoe Therapeutics Tahoe 100M Perturbation Atlas

Sildenafil perturbation in NCI-H460 cell line (Tahoe Therapeutics)

Set type: drug perturbation
Association: gene-drug perturbation associations by differential expression of gene following drug perturbation
Measurement: gene expression by RNA-seq

Increased expression (100):
- EFNA5 (ephrin A5)
- TRIO (trio Rho guanine nucleotide exchange factor)
- CDH11 (cadherin 11)
- CRIM1 (cysteine rich transmembrane BMP regulator 1)
- ASPH (aspartate beta-hydroxylase)
- GBE1 (1,4-alpha-glucan branching enzyme 1)
- LIMCH1 (LIM and calponin homology domains 1)
- EPB41L3 (erythrocyte membrane protein band 4.1 like 3)
- TXNRD1 (thioredoxin reductase 1)
- DST (dystonin)
- NEK7 (NIMA related kinase 7)
- FNDC3B (fibronectin type III domain containing 3B)
- NAMPT (nicotinamide phosphoribosyltransferase)
- RTN4 (reticulon 4)
- GPRC5A (G protein-coupled receptor class C group 5 member A)
- SRGAP1 (SLIT-ROBO Rho GTPase activating protein 1)
- SAMD4A (sterile alpha motif domain containing 4A)
- MCL1 (MCL1 apoptosis regulator, BCL2 family member)
- MDM2 (MDM2 proto-oncogene)
- KDM6A (lysine demethylase 6A)
- PTEN (phosphatase and tensin homolog)
- SPAG9 (sperm associated antigen 9)
- RBM39 (RNA binding motif protein 39)
- KMT2C (lysine methyltransferase 2C)
- MYOF (myoferlin)
- KYNU (kynureninase)
- DOCK4 (dedicator of cytokinesis 4)
- NBAS (NBAS subunit of NRZ tethering complex)
- ATP13A3 (ATPase 13A3)
- BIRC6 (baculoviral IAP repeat containing 6)
- WDR43 (WD repeat domain 43)
- TGFBR1 (transforming growth factor beta receptor 1)
- GDA (guanine deaminase)
- CARD16 (caspase recruitment domain family member 16)
- MGAT5 (alpha-1,6-mannosylglycoprotein 6-beta-N-acetylglucosaminyltransferase)
- GRAMD1B (GRAM domain containing 1B)
- PUM2 (pumilio RNA binding family member 2)
- OGA (O-GlcNAcase)
- PCBP2 (poly(rC) binding protein 2)
- DCBLD2 (discoidin, CUB and LCCL domain containing 2)
- MSN (moesin)
- COL4A6 (collagen type IV alpha 6 chain)
- CHD1 (chromodomain helicase DNA binding protein 1)
- COL8A1 (collagen type VIII alpha 1 chain)
- HSPA5 (heat shock protein family A (Hsp70) member 5)
- UBA6 (ubiquitin like modifier activating enzyme 6)
- PTK2 (protein tyrosine kinase 2)
- ERRFI1 (ERBB receptor feedback inhibitor 1)
- PLCB4 (phospholipase C beta 4)
- USP9X (ubiquitin specific peptidase 9 X-linked)
- TRA2A (transformer 2 alpha homolog)
- NUP58 (nucleoporin 58)
- GOLGA4 (golgin A4)
- CENPF (centromere protein F)
- PPFIBP1 (PPFIB scaffold protein 1)
- HELZ (helicase with zinc finger)
- PSME4 (proteasome activator subunit 4)
- USP34 (ubiquitin specific peptidase 34)
- TSC22D2 (TSC22 domain family member 2)
- ATP2B1 (ATPase plasma membrane Ca2+ transporting 1)
- RNF145 (ring finger protein 145)
- AKT3 (AKT serine/threonine kinase 3)
- BTAF1 (B-TFIID TATA-box binding protein associated factor 1)
- ADAM9 (ADAM metallopeptidase domain 9)
- ECT2 (epithelial cell transforming 2)
- NCKAP1 (NCK associated protein 1)
- RUNX1 (RUNX family transcription factor 1)
- DDX3Y (DEAD-box helicase 3 Y-linked)
- FAM13A (family with sequence similarity 13 member A)
- DPY19L1 (dpy-19 like C-mannosyltransferase 1)
- PSMD14 (proteasome 26S subunit, non-ATPase 14)
- HNRNPA2B1 (heterogeneous nuclear ribonucleoprotein A2/B1)
- ADAM17 (ADAM metallopeptidase domain 17)
- CD109 (CD109 molecule)
- CTSC (cathepsin C)
- ELL2 (elongation factor for RNA polymerase II 2)
- PICALM (phosphatidylinositol binding clathrin assembly protein)
- ARHGAP29 (Rho GTPase activating protein 29)
- RAPGEF2 (Rap guanine nucleotide exchange factor 2)
- MED13L (mediator complex subunit 13L)
- CDC73 (cell division cycle 73)
- CTIF (cap binding complex dependent translation initiation factor)
- ACTR3 (actin related protein 3)
- SUCO (SUN domain containing ossification factor)
- HIVEP2 (HIVEP zinc finger 2)
- SFPQ (splicing factor proline and glutamine rich)
- MCTP1 (multiple C2 and transmembrane domain containing 1)
- CUL3 (cullin 3)
- TBC1D8 (TBC1 domain family member 8)
- HUWE1 (HECT, UBA and WWE domain containing E3 ubiquitin protein ligase 1)
- AGFG1 (ArfGAP with FG repeats 1)
- HSP90AB1 (heat shock protein 90 alpha family class B member 1)
- RLIM (ring finger protein, LIM domain interacting)
- SLC2A13 (solute carrier family 2 member 13)
- CNOT1 (CCR4-NOT transcription complex subunit 1)
- RASSF8 (Ras association domain family member 8)
- ANKRD17 (ankyrin repeat domain 17)
- NRCAM (neuronal cell adhesion molecule)
- LAMA1 (laminin subunit alpha 1)
- PDLIM5 (PDZ and LIM domain 5)

Decreased expression (100):
- CD55 (CD55 molecule (Cromer blood group))
- FN1 (fibronectin 1)
- VIM (vimentin)
- TPT1 (tumor protein, translationally-controlled 1)
- GAPDH (glyceraldehyde-3-phosphate dehydrogenase)
- CYP1B1 (cytochrome P450 family 1 subfamily B member 1)
- RPLP1 (ribosomal protein lateral stalk subunit P1)
- TMSB10 (thymosin beta 10)
- HSP90B1 (heat shock protein 90 beta family member 1)
- RPS6 (ribosomal protein S6)
- FTL (ferritin light chain)
- RPL26 (ribosomal protein L26)
- PDE4D (phosphodiesterase 4D)
- PTMA (prothymosin alpha)
- RPL31 (ribosomal protein L31)
- RPS8 (ribosomal protein S8)
- RPS24 (ribosomal protein S24)
- DPP10 (dipeptidyl peptidase like 10)
- RPL35A (ribosomal protein L35a)
- PITPNC1 (phosphatidylinositol transfer protein cytoplasmic 1)
- RPL37A (ribosomal protein L37a)
- RPL12 (ribosomal protein L12)
- RPS27A (ribosomal protein S27a)
- SOX4 (SRY-box transcription factor 4)
- RPS19 (ribosomal protein S19)
- RPS12 (ribosomal protein S12)
- RPLP0 (ribosomal protein lateral stalk subunit P0)
- RPS3 (ribosomal protein S3)
- RPL36A (ribosomal protein L36a)
- RPL38 (ribosomal protein L38)
- RPS27 (ribosomal protein S27)
- RPL19 (ribosomal protein L19)
- RPL37 (ribosomal protein L37)
- S100A6 (S100 calcium binding protein A6)
- RPL34 (ribosomal protein L34)
- HLA-B (major histocompatibility complex, class I, B)
- RPL7A (ribosomal protein L7a)
- RPS23 (ribosomal protein S23)
- CTSL (cathepsin L)
- RPL9 (ribosomal protein L9)
- RPS29 (ribosomal protein S29)
- RPL23 (ribosomal protein L23)
- STC1 (stanniocalcin 1)
- MT2A (metallothionein 2A)
- RPLP2 (ribosomal protein lateral stalk subunit P2)
- PDE3A (phosphodiesterase 3A)
- PCBP3 (poly(rC) binding protein 3)
- RPL36 (ribosomal protein L36)
- ADAMTS6 (ADAM metallopeptidase with thrombospondin type 1 motif 6)
- CDH13 (cadherin 13)
- RPL11 (ribosomal protein L11)
- RACK1 (receptor for activated C kinase 1)
- RPS16 (ribosomal protein S16)
- EIF1 (eukaryotic translation initiation factor 1)
- RPS14 (ribosomal protein S14)
- S100A10 (S100 calcium binding protein A10)
- RPL13A (ribosomal protein L13a)
- MAP7 (microtubule associated protein 7)
- NAP1L1 (nucleosome assembly protein 1 like 1)
- WSB1 (WD repeat and SOCS box containing 1)
- NALF1 (NALCN channel auxiliary factor 1)
- GNAS (GNAS complex locus)
- RPS25 (ribosomal protein S25)
- INHBA (inhibin subunit beta A)
- RPS4X (ribosomal protein S4 X-linked)
- IER3 (immediate early response 3)
- TGFBI (transforming growth factor beta induced)
- ADGRD1 (adhesion G protein-coupled receptor D1)
- RPL35 (ribosomal protein L35)
- DHRSX (dehydrogenase/reductase X-linked)
- TMSB4X (thymosin beta 4 X-linked)
- RPS21 (ribosomal protein S21)
- TFPI2 (tissue factor pathway inhibitor 2)
- RPL27 (ribosomal protein L27)
- RPS13 (ribosomal protein S13)
- ITGA2 (integrin subunit alpha 2)
- ESM1 (endothelial cell specific molecule 1)
- NCKAP5 (NCK associated protein 5)
- RPL32 (ribosomal protein L32)
- RPL28 (ribosomal protein L28)
- TENM3 (teneurin transmembrane protein 3)
- PLCB1 (phospholipase C beta 1)
- PYGL (glycogen phosphorylase L)
- NCOA7 (nuclear receptor coactivator 7)
- B2M (beta-2-microglobulin)
- FOXC1 (forkhead box C1)
- RPL39 (ribosomal protein L39)
- CANX (calnexin)
- BTG1 (BTG anti-proliferation factor 1)
- PCDH9 (protocadherin 9)
- RPS17 (ribosomal protein S17)
- ACTG1 (actin gamma 1)
- SQSTM1 (sequestosome 1)
- RPL8 (ribosomal protein L8)
- RHOB (ras homolog family member B)
- RPS28 (ribosomal protein S28)
- IFIH1 (interferon induced with helicase C domain 1)
- PNRC1 (proline rich nuclear receptor coactivator 1)
- BASP1 (brain abundant membrane attached signal protein 1)
- CHL1 (cell adhesion molecule L1 like)
